Gene list: BRD-K52202153
Species: Homo sapiens
Database: Harmonizome dataset LINCS L1000 CMAP Chemical Perturbation Consensus Signatures
Set type: small molecule perturbation
Association: gene-small molecule associations by differential expression of gene following small molecule perturbation
Measurement: gene expression by L1000 assay

Increased expression (257):
HS2ST1, LIMS1, A4GNT, ADGRL1, GAA, DDX17, TTC19, OR1G1, OPRPN, CYP2U1, PKNOX2, NR1H4, LTB4R, SEZ6L, MAT2A, TUG1, STEAP1B, GOSR1, DPY19L1, F8, LTBP4, ANGPTL4, ASTN1, WWOX, PCSK5,
DEPDC5, EFNA1, ADCY1, NR5A2, GPR161, OR1E1, WNT11, GBA1LP, ZNF654, FILIP1L, MYO9A, ANGPT2, TREML2, CAMSAP2, SEZ6L2, LAMB2, TRIM9, PTPRZ1, GPR132, DENND1B, TULP2, RAB3GAP1, TNFRSF8, EP300, ZNF146,
ADAM29, AMHR2, SFRP5, COLEC12, FBXW4P1, IGF2BP2, CC2D1A, COL9A1, SFPQ, CRYGB, KCTD3, ADAMTS9, SLC9A2, SBSPON, GOLPH3, CDON, SNX29P2, PDHA2, PTHLH, CCDC47, INHBB, CYLC2, MMP15, MED1, ZNF573,
PAFAH1B1, ACADS, ADAM23, PLAGL1, YTHDC2, CCL2, PRSS16, SNX19, NR5A1, ANXA9, DLG5, GLI2, PIM1, ZDHHC17, CMA1, VWA1, WNT2B, MUC1, CCDC93, PLXNB3, SEMA6A, KIF16B, ALLC, CST5, ALOX12B,
RAB8A, CSNK1E, NEUROG3, C1QL1, MMP26, IGFBP6, AATF, KLHDC8A, SORCS3, LHX3, NPRL3, VENTXP1, WLS, CD3E, GATA4, PRAME, CCNJL, KCNA1, LRP4, ADAMTSL4, FGF20, LEP, GOLGB1, NOVA1, PLSCR2,
ARAF, ZC3H11A, ABCA8, PIWIL2, HS3ST3B1, TNXB, MOB1A, ADGRL3, GFM1, RASSF2, TGOLN2, RDH5, BMP15, VLDLR, FOXL2, TAAR5, SOX18, LAMA2, ABL2, FGF3, TMEM147-AS1, ABCA3, TMPRSS2, TSSK2, ATP9B,
GPR15, MYO7B, LILRB5, BPNT1, CCDC170, YLPM1, BCL3, CSHL1, DENND5B, CA9, SOCS3, CYP21A2, HPSE2, PER2, GDPD3, SLC2A4, CBLIF, GAD1, ELAC2, INSL5, FLOT2, HNRNPR, STXBP5L, SEMA6B, CILK1,
TFCP2L1, ACIN1, HCFC1, OR11A1, TAF1B, ZNF701, NCOA1, FGF4, CTDNEP1, TDRD1, APP, KAT2B, NCOR1, CRYBG3, NDNF, NPBWR2, CNTRL, SCN1A, ZNF180, EPO, PKD1L1-AS1, CRYBB1, PRKAR1A, NLGN1, INSL6,
ETV5, TPH1, ADGRG1, NKX3-1, PPP1R11, SF3A1, PPBPP2, PROX1, MMP20, POU3F2, ATP9A, MAN2B1, SYNPO, ADAM5, MATN2, EPHB1, DAGLA, SMARCB1, DMXL1, GCC2, FGF12, KCTD9, DENND2A, RABEP2, TRIM45,
SMCP, WBP4, CDH9, SLC19A3, HNRNPU, OSBP2, TNR, PHACTR2, RECQL5, SBNO2, SYNE2, LRRC49, HELLS, GRIA1, OR2C1, AHI1, TGFBR3, CIB2, TACR1, GUSB, SI, COL9A2, IFT57, VSTM4, OXSR1,
F12, MAP4K1, HEPH, TERF1, ACTMAP, SCN9A, LRRC36

Decreased expression (241):
CBR1 HSP90B2P ITGB5 STK25 MRPL44 PPID LPAR3 STX1A COPS8 ICAM3 C8orf44 CRLF1 NDUFA3 STK16 ESRP2 RUVBL2 KIT NDUFA10 BCS1L TALDO1 SNRPD2 POLR2L ANAPC15 TUBA4A POLE3
EIF3I TMEM209 FTL RAE1 CCNB1IP1 EI24 RFC2 TFAP2A PPP1R7 DDN CHRNB1 ELOB ATP5MG POLR2G RTF2 HIKESHI IFIT3 UCHL1 NCAPD2 PDE4DIP CDC6 NOP10 IRF6 LTA4H NUP62
COMMD9 BAG4 CTNNBIP1 CCDC6 RRAGA TRMT112 TMEM242 HHIPL2 ATP5MC1 LONRF3 COPS2 GM2A ARPC1A MED6 HOXC10 FBXL2 ETS2 PLPBP SAMD9 LY86 ASPN RSAD2 ASB6 FKBP1B UCP3
RIMBP2 CDKN2B DCAKD AKR1B1 SSR3 MCF2L NTAN1 NOC2L NDUFS7 CD48 RIC8A LDAF1 NDUFB8 PIK3R1 HINFP ADCY9 ATP5MF CCL20 TBC1D1 CYP27A1 CYB5R1 SS18L2 PRKCZ GUK1 RPP30
AIF1 C2CD2L CRTAM SERPINE2 TMEM11 IFIT2 SLC9D1 COPS7B DEF8 CLDN10 MFF TUBA4B MYF6 CHMP2A SELENOW ANKRD46 UQCRH FAT2 IFI30 OSER1 NDUFB3 LHFPL6 USPL1 RSL1D1 THAP4
ESD BLCAP QDPR RNF19A RBM48 NELFCD ATG4B KLHL21 UBAC1 ZFTRAF1 RRAGD COMP MYOZ1 SNRNP25 FEV FLT4 NQO1 ARHGEF5 TFAM NINJ2 THAP3 DTYMK MMP13 APOM PHB1
MYOD1 ASMTL LSM3 HLA-E DCX MXRA7 HSPA1A ADCY8 DNAAF5 LRRC15 ZNRD2 ACTL6B HSD17B12 GATA2 LRRC14 VRK3 PELO DCUN1D2 JCAD MINDY2 LIG4 CNKSR1 CDKL2 MEF2C MACROD1
RAD9A PHYHIP S100A14 ZNHIT1 FTH1 PSMA7 EPHA4 IFIH1 SEPTIN11 SNCA HPCAL4 LILRA3 NDUFS1 EVI2A EYA3 MVD IDI2-AS1 HAUS3 RPL29 GMDS ABCB6 GNB1 MTERF1 PLA2G15 CEACAM6
ZNF277 PAX8 SP100 PRMT1 PLAU RCHY1 ATP5PO CSNK1A1 PHACTR1 HLA-A MILR1 RPS21 OAS2 PARD6B TRIM48 SP110 LIAS SAC3D1 RUNX2 AMBRA1 MSRB1 CACYBP ADARB1 CDC40 APOC2
PLEKHF2 DFFB PDP1 ATP5ME CCDC30 TIAL1 SLC29A2 PHOX2B ZFP36L2 RHAG EYA1 FAM117A MYH6 BST2 LY96 ATG7
